# MIR210 OE human GSE16962 sample 2971

Organism: Homo sapiens
Source: Enrichr library Single Gene Perturbations from GEO
Set type: genes differentially expressed after knockdown, knockout, mutation or overexpression of the named gene

Up-regulated or higher (6):
AP5B1 EP300-AS1 IFI6 LOC101927746 MTA2 PIP5K1A

Down-regulated or lower (593):
AASDH, ABCA5, ABCE1, ABHD13, ABRAXAS1, ACADM, ACSL3, ADAM10, AGL, AGPAT5, AGPS, AHCTF1, AIMP1, ALKBH8, AMY2B, ANAPC4, ANGPT2, ANKMY2, ANKRD26, ANKRD50, ANLN, ANP32E, ANXA1, APC, APPL1,
ARFGEF1, ARFIP1, ARHGAP12, ARHGAP18, ARHGAP5, ARID4A, ARL13B, ARL5B, ARL6, ARRDC3, ARRDC4, ASCC3, ASNSD1, ATAD1, ATAD2, ATG4C, ATG5, ATL2, ATOSA, ATP13A3, ATP2B1, ATR, ATRX, BAZ1A, BBS12,
BBS7, BCAS2, BCAT1, BCHE, BCLAF1, BCLAF3, BDP1, BIRC2, BIRC6, BNIP2, BRCA2, BRCC3, BRIP1, BTAF1, BZW1, C18orf54, C21orf91, C2CD5, C5orf34, CAB39, CACNA2D1, CALCRL, CAND1, CAPN7, CBX3,
CCDC15, CCDC186, CCDC82, CCNE2, CCNL1, CCNT2, CCPG1, CCT6A3P, CD109, CD302, CD46, CDC50A, CDC7, CDK17, CEBPZ, CENPC, CENPE, CENPF, CENPU, CEP120, CEP170, CEP170P1, CEP192, CEP350, CEP55,
CEP57, CEP70, CFAP54, CFH, CFHR1, CFI, CHD1, CHUK, CKAP2L, CLK1, CMTR2, CNTRL, COPS2, CPAP, CPD, CRNKL1, CRYZ, CSE1L, CTDSPL2, CUL4B, CWC22, DCAF17, DCPH1, DCUN1D4, DDHD2,
DDIAS, DDX18, DDX21, DDX46, DDX60, DEK, DEMA1, DENND4A, DEPDC1, DHX29, DIS3, DLD, DLGAP5, DMTF1, DMXL1, DMXL2, DNA2, DNAJB14, DNAJB4, DNAJC10, DNM3OS, DNTTIP2, DPP8, DPY19L3, DYNLT3,
DYNLT5, ECHDC1, EDEM3, EEA1, EEIG2, EFCAB7, EIF2A, EIF3A, EIF4A2, EIF5B, EMC2, EMCN, ENPP4, EOGT, EPRS1, ESCO1, ESF1, EXOC5, EXOC6, FAM13B, FAM76B, FAR1, FBXO30, FER, FERRY3,
FGF2, FIGNL1, FKTN, FMR1, FNIP1, FPGT, FSTL5, FUBP1, FYTTD1, FZD6, G2E3, GABPA, GALNT1, GALNT7, GASK1B, GBP3, GEN1, GIN1, GIPC2, GNA13, GNAI3, GNL2, GOLGA6L5P, GOLGA8B, GOLGA8G,
GOLGA8H, GPBP1, GPD2, GRAMD1C, GSKIP, GXYLT1, HACE1, HAUS6, HCFC2, HEATR5A, HERC2P9, HIBCH, HLTF, HMMR, HNRNPA2B1, HNRNPU, HSPA13, HSPA4L, ICE1, ICE2, IDE, IFI16, IFI44, IFT88, IL6ST,
INSIG2, INTS13, INTS2, INTS8, ITGAV, ITPR2, JAK2, JKAMP, KBTBD8, KCTD3, KIF11, KIF14, KIF15, KIF18A, KIF21A, KIF3A, KIF5B, KITLG, KLHL15, KLHL4, KNL1, KNTC1, KPNA5, KTN1, LAMTOR3,
LARP4, LCOR, LIFR, LIG4, LINC00622, LINC01963, LINC02915, LMAN1, LOC100287515, LOC100288939, LOC100506076, LOC100506748, LOC100506948, LOC100507345, LOC100510649, LOC283357, LRCH2, LRRC34, LRRC49, LRRC58, LUC7L3, LY75, LYSMD3, MAGI2-AS3, MAN2A1,
MANEA, MAP4K3, MAP4K5, MAPK6, MBNL2, MCTP1, MEIS3P1, METAP2, METTL14, METTL18, METTL4, MFN1, MFSD8, MGAT4A, MIER3, MIR100HG, MIR155HG, MIR17HG, MIR181A2HG, MIR21, MIRLET7D, MMRN1, MMUT, MNS1, MOB1B,
MOB4, MOSPD2, MPDZ, MPHOSPH10, MPHOSPH9, MSANTD4, MSH2, MTERF1, MTERF2, MTF2, MTREX, MYEF2, MYSM1, NAA50, NAE1, NAMPT, NBN, NCAPG, NEDD1, NEDD4, NEK7, NEMF, NEXN, NFXL1, NIPBL,
NLGN1, NMD3, NOC3L, NOL8, NOP58, NR1D2, NRIP1, NSRP1, NUCB2, NUDCD1, NUF2, NUP107, NUP35, NXT2, ODR4, OMA1, OPA1, ORC3, OTOGL, OTUD6B, PAXBP1, PBK, PCM1, PCMTD1, PDIK1L,
PDS5A, PGAP1, PGM3, PHF20L1, PHF3, PHIP, PIBF1, PIGA, PIK3C2A, PIK3CA, PKD2, PLK4, PLOD2, PLS1, PNN, PNPLA8, POLA1, POLI, POLQ, POLR1F, POLR3G, POT1, PPIG, PPIL4, PPIP5K2,
PPP1R12A, PPP4R2, PPWD1, PRKACB, PRKCI, PROS1, PRP4K, PRPF39, PRPF40A, PSMA3-AS1, PTAR1, PTBP2, PUS7L, QSER1, R3HCC1L, RAB11FIP2, RAB8B, RABEP1, RABGGTB, RAD17, RAD50, RAI14, RANBP2, RANBP6, RASA1,
RASA2, RASSF8, RB1CC1, RBAK, RBBP8, RBM25, RBM41, RECQL, RESF1, RGPD4, RGPD8, RIOK2, RMI1, RND3, RNF13, RNF6, RO60, ROCK2, RPAP3, RPE, RPGR, RPS6KA3, RPS6KB1, RRM2B, RRP15,
RSF1, RSRC2, RSRP1, RWDD4, SACS, SAMD9, SAMD9L, SCAMP1, SCOC, SCP2, SCYL2, SEC62, SEC63, SECISBP2L, SENP6, SENP7, SEPTIN10, SERINC1, SETX, SF3B1, SGK3, SGO2, SHLD2, SHOC2, SHPRH,
SHTN1, SKIC3, SLC30A9, SLC35A3, SLC35A5, SLC38A2, SLC39A10, SLC4A7, SLC7A11, SLF1, SLK, SLTM, SMARCA5, SMARCAD1, SMC2, SMC3, SMC4, SMC5, SMC6, SNX13, SNX4, SOCS4, SPDL1, SPOPL, SRBD1,
SRP54, STAG2, STARD4, STK38L, SUCLA2, SUCO, TAF1A, TAF1D, TANK, TATDN1, TAX1BP1, TBC1D15, TBC1D23, TBK1, TFEC, TFPI, THAP9-AS1, THOC1, THOC2, THUMPD1, THUMPD2, TIA1, TLR3, TLR4, TMEM123,
TMEM168, TMEM263, TMTC3, TOGARAM1, TOP2B, TOPBP1, TPR, TRIM23, TRMT10C, TRMT11, TRMT13, TTC14, TTC3, TTK, TUT7, TVP23B, TWSG1, TXNDC16, U2SURP, UAP1, UBA5, UBA6, UBE2Q2, UBE2V2, UBLCP1,
UFM1, UPF2, UPF3B, USO1, USP1, USP15, USP16, USP45, USP47, USP8, USP9X, UTP14C, UTRN, VAMP7, VIM, VPS13A, VPS54, VRK2, WASHC4, WBP4, WDHD1, WDR35, WDR47, WRN, XIST,
XRN1, YOD1, YTHDC2, ZBED8, ZBTB41, ZDHHC20, ZEB1, ZFAND1, ZFY, ZHX1, ZNF112, ZNF117, ZNF12, ZNF146, ZNF148, ZNF195, ZNF227, ZNF23, ZNF260, ZNF267, ZNF268, ZNF30, ZNF300, ZNF300P1, ZNF354A,
ZNF559, ZNF600, ZNF644, ZNF684, ZNF700, ZNF708, ZNF711, ZNF766, ZNF804A, ZNF823, ZNF83, ZNF84, ZNF91, ZNG1F, ZRANB2, ZUP1, ZWILCH, ZZZ3

Study: GSE16962
